Organism: Homo sapiens
Source: Harmonizome dataset Tahoe Therapeutics Tahoe 100M Perturbation Atlas
Set type: drug perturbation
Association: gene-drug perturbation associations by differential expression of gene following drug perturbation
Measurement: gene expression by RNA-seq

Increased expression (100):
MT2A VIM MT1E RPS12 HSP90AA1 RPS3 ENO1 STAT1 TPT1 FTL PTMA ANGPTL4 RPL37A B2M FTH1 PTPN12 HLA-B PTP4A2 RPL26 SVIL RPL36 RPL12 RPS8 RABGEF1 IFI6
KMT2E SQSTM1 CXCL8 RPL37 BIRC3 BNIP3L RPS17 RPS7 CALM1 RPLP2 NAP1L1 IGF2BP3 HSP90AB1 AREG HLA-E RPS27 CAPRIN2 EREG KLF6 HDAC9 BZW1 ZSWIM6 SDCCAG8 RPL17-C18orf32 NPAS2
KPNB1 RPS2 TPI1 RACK1 UTRN DHRS7 CDK6 RPS27A SYNE2 RPL31 RPL36A PRDX1 RPL18 GNGT1 RPS24 RPS25 RABGAP1L TP63 TRIM56 SRSF11 PRELID2 NFKBIA AKAP9 SLK SPIDR
RPL27 DIAPH3 CEP290 PABPN1 SRRM2 IFITM1 RPS13 PRPF40A YBX3 HLA-A TIMP1 CPLANE1 PDE4D RPLP0 FAM162A TUBA1B SLC25A37 USP11 VMP1 SYAP1 TUBB4B EIF5B EIF2AK2 ATAD2 HMGB2

Decreased expression (100):
- GAPDH (glyceraldehyde-3-phosphate dehydrogenase)
- POTEF (POTE ankyrin domain family member F)
- HSP90B1 (heat shock protein 90 beta family member 1)
- PABPC1 (poly(A) binding protein cytoplasmic 1)
- GPRC5A (G protein-coupled receptor class C group 5 member A)
- SLC38A2 (solute carrier family 38 member 2)
- SRGAP1 (SLIT-ROBO Rho GTPase activating protein 1)
- TMSB4X (thymosin beta 4 X-linked)
- CD44 (CD44 molecule (IN blood group))
- DLG1 (discs large MAGUK scaffold protein 1)
- AHNAK (AHNAK nucleoprotein)
- EEF2 (eukaryotic translation elongation factor 2)
- ACTG1 (actin gamma 1)
- TNS3 (tensin 3)
- RPL35A (ribosomal protein L35a)
- TANC2 (tetratricopeptide repeat, ankyrin repeat and coiled-coil containing 2)
- SEMA3C (semaphorin 3C)
- SMURF2 (SMAD specific E3 ubiquitin protein ligase 2)
- MAP1LC3B (microtubule associated protein 1 light chain 3 beta)
- BRWD1 (bromodomain and WD repeat domain containing 1)
- RASSF8 (Ras association domain family member 8)
- SCD (stearoyl-CoA desaturase)
- IFIT2 (interferon induced protein with tetratricopeptide repeats 2)
- EFNA5 (ephrin A5)
- CFAP299 (cilia and flagella associated protein 299)
- FNIP1 (folliculin interacting protein 1)
- DDX60L (DExD/H-box 60 like)
- COL5A2 (collagen type V alpha 2 chain)
- CANX (calnexin)
- LOC112694756 (uncharaterized LOC112694756)
- P4HB (prolyl 4-hydroxylase subunit beta)
- WARS1 (tryptophanyl-tRNA synthetase 1)
- EZR (ezrin)
- UAP1 (UDP-N-acetylglucosamine pyrophosphorylase 1)
- TSC22D1 (TSC22 domain family member 1)
- UBC (ubiquitin C)
- CENPF (centromere protein F)
- APP (amyloid beta precursor protein)
- DYNC1H1 (dynein cytoplasmic 1 heavy chain 1)
- ERO1A (endoplasmic reticulum oxidoreductase 1 alpha)
- MBNL2 (muscleblind like splicing regulator 2)
- FBXO11 (F-box protein 11)
- LRPPRC (leucine rich pentatricopeptide repeat containing)
- EPHA4 (EPH receptor A4)
- SLC4A7 (solute carrier family 4 member 7)
- FMNL2 (formin like 2)
- LMAN1 (lectin, mannose binding 1)
- GSK3B (glycogen synthase kinase 3 beta)
- USP34 (ubiquitin specific peptidase 34)
- TAOK1 (TAO kinase 1)
- RPS23 (ribosomal protein S23)
- EHBP1 (EH domain binding protein 1)
- GCNT2 (glucosaminyl (N-acetyl) transferase 2 (I blood group))
- TXNIP (thioredoxin interacting protein)
- HSPA5 (heat shock protein family A (Hsp70) member 5)
- RPS6 (ribosomal protein S6)
- DOCK11 (dedicator of cytokinesis 11)
- XPO1 (exportin 1)
- PHLDA1 (pleckstrin homology like domain family A member 1)
- MAP4 (microtubule associated protein 4)
- GBE1 (1,4-alpha-glucan branching enzyme 1)
- TMEM123 (transmembrane protein 123)
- PIK3C2A (phosphatidylinositol-4-phosphate 3-kinase catalytic subunit type 2 alpha)
- BIRC6 (baculoviral IAP repeat containing 6)
- AGAP1 (ArfGAP with GTPase domain, ankyrin repeat and PH domain 1)
- AP2B1 (adaptor related protein complex 2 subunit beta 1)
- FLNB (filamin B)
- ADAR (adenosine deaminase RNA specific)
- TAPBP (TAP binding protein)
- CNOT1 (CCR4-NOT transcription complex subunit 1)
- PTK2 (protein tyrosine kinase 2)
- RPL8 (ribosomal protein L8)
- ERRFI1 (ERBB receptor feedback inhibitor 1)
- WASF2 (WASP family member 2)
- PIAS2 (protein inhibitor of activated STAT 2)
- PCBP2 (poly(rC) binding protein 2)
- GNPDA1 (glucosamine-6-phosphate deaminase 1)
- ADAM17 (ADAM metallopeptidase domain 17)
- PPP2R2A (protein phosphatase 2 regulatory subunit Balpha)
- PDIA6 (protein disulfide isomerase family A member 6)
- ZMYND8 (zinc finger MYND-type containing 8)
- PHLDB2 (pleckstrin homology like domain family B member 2)
- LOXL2 (lysyl oxidase like 2)
- AP3B1 (adaptor related protein complex 3 subunit beta 1)
- DENND1A (DENN domain containing 1A)
- CDK12 (cyclin dependent kinase 12)
- TGM2 (transglutaminase 2)
- SERPINE1 (serpin family E member 1)
- PSD3 (pleckstrin and Sec7 domain containing 3)
- IGF2BP2 (insulin like growth factor 2 mRNA binding protein 2)
- SMURF1 (SMAD specific E3 ubiquitin protein ligase 1)
- MYOF (myoferlin)
- TTC28 (tetratricopeptide repeat domain 28)
- IL1RAPL1 (interleukin 1 receptor accessory protein like 1)
- UBE2E3 (ubiquitin conjugating enzyme E2 E3)
- GART (phosphoribosylglycinamide formyltransferase, phosphoribosylglycinamide synthetase, phosphoribosylaminoimidazole synthetase)
- IBTK (inhibitor of Bruton tyrosine kinase)
- BCAR3 (BCAR3 adaptor protein, NSP family member)
- SMG1 (SMG1 nonsense mediated mRNA decay associated PI3K related kinase)
- MARCHF7 (membrane associated ring-CH-type finger 7)

Gene list: Trifluridine_MIA PaCa-2
Trifluridine perturbation in MIA PaCa-2 cell line (Tahoe Therapeutics)
